# CPC005 A549 6H-fgin-1-27-10.0

Organism: Homo sapiens
Source: Enrichr library LINCS L1000 Chem Pert
Set type: genes differentially expressed after treatment with a drug or compound
Resource: https://clue.io/

Up-regulated or higher (39):
ADCY2 ADH5 ANKRA2 AP1M2 ARHGAP28 ASRGL1 ATP8B2 BBIP1 BBX BMP7 C11ORF48 C2CD5 C6orf47 CDC27 CDH4 CDHR1 CEP76 CRBN DCTN1 ECHDC1 ERLIN1 FBXO11 HSPA13 LARP1 LDB3
LSM14A MARS1 MPP3 NPHP4 PAX4 PLCE1 PRPF18 RNH1 RRP1B SOX11 TFEB TNFRSF9 WASHC5 ZNF365

Down-regulated or lower (26):
- ABCG1 (ATP binding cassette subfamily G member 1)
- AGXT (alanine--glyoxylate aminotransferase)
- ARID1A (AT-rich interaction domain 1A)
- CAPG (capping actin protein, gelsolin like)
- CBR3 (carbonyl reductase 3)
- CCHCR1 (coiled-coil alpha-helical rod protein 1)
- CD7 (CD7 molecule)
- CLCNKB (chloride voltage-gated channel Kb)
- CLEC7A (C-type lectin domain containing 7A)
- DIDO1 (death inducer-obliterator 1)
- DNAAF2 (dynein axonemal assembly factor 2)
- DTX2 (deltex E3 ubiquitin ligase 2)
- EIF5A (eukaryotic translation initiation factor 5A)
- FAM163A (family with sequence similarity 163 member A)
- FEZ2 (fasciculation and elongation protein zeta 2)
- FUBP1 (far upstream element binding protein 1)
- IGSF3 (immunoglobulin superfamily member 3)
- KLHL22 (kelch like family member 22)
- LRP3 (LDL receptor related protein 3)
- NALF2 (NALCN channel auxiliary factor 2)
- PRKCI (protein kinase C iota)
- PSMC6 (proteasome 26S subunit, ATPase 6)
- TMEM109 (transmembrane protein 109)
- TMEM230 (transmembrane protein 230)
- UFM1 (ubiquitin fold modifier 1)
- VIPAS39 (VPS33B interacting protein, apical-basolateral polarity regulator, spe-39 homolog)
